Organism: Homo sapiens
Source: Harmonizome dataset Tahoe Therapeutics Tahoe 100M Perturbation Atlas
Set type: drug perturbation
Association: gene-drug perturbation associations by differential expression of gene following drug perturbation
Measurement: gene expression by RNA-seq

Increased expression (100):
- SERPINE1 (serpin family E member 1)
- FN1 (fibronectin 1)
- APOB (apolipoprotein B)
- ERRFI1 (ERBB receptor feedback inhibitor 1)
- FBF1 (Fas binding factor 1)
- HSP90AB1 (heat shock protein 90 alpha family class B member 1)
- C3 (complement C3)
- FNDC3B (fibronectin type III domain containing 3B)
- EEF2 (eukaryotic translation elongation factor 2)
- LRMDA (leucine rich melanocyte differentiation associated)
- A2M (alpha-2-macroglobulin)
- ITGA2 (integrin subunit alpha 2)
- RPL11 (ribosomal protein L11)
- LOC112694756 (uncharaterized LOC112694756)
- GPC3 (glypican 3)
- NKD1 (NKD inhibitor of Wnt signaling pathway 1)
- SAMD4A (sterile alpha motif domain containing 4A)
- MAML2 (mastermind like transcriptional coactivator 2)
- EPAS1 (endothelial PAS domain protein 1)
- HSPD1 (heat shock protein family D (Hsp60) member 1)
- AFDN (afadin, adherens junction formation factor)
- SPTBN1 (spectrin beta, non-erythrocytic 1)
- SERPINA3 (serpin family A member 3)
- IGFBP1 (insulin like growth factor binding protein 1)
- NEDD9 (neural precursor cell expressed, developmentally down-regulated 9)
- RPS12 (ribosomal protein S12)
- ELL2 (elongation factor for RNA polymerase II 2)
- GBE1 (1,4-alpha-glucan branching enzyme 1)
- TM4SF1 (transmembrane 4 L six family member 1)
- SLC38A2 (solute carrier family 38 member 2)
- PEG3 (paternally expressed 3)
- PTTG1IP (PTTG1 interacting protein)
- DSPP (dentin sialophosphoprotein)
- MATR3 (matrin 3)
- CFB (complement factor B)
- SDC4 (syndecan 4)
- NPAS2 (neuronal PAS domain protein 2)
- RERE (arginine-glutamic acid dipeptide repeats)
- SRRM2 (serine/arginine repetitive matrix 2)
- HNRNPA1 (heterogeneous nuclear ribonucleoprotein A1)
- TF (transferrin)
- IQSEC1 (IQ motif and Sec7 domain ArfGEF 1)
- ENO1 (enolase 1)
- VPS54 (VPS54 subunit of GARP complex)
- SMAD3 (SMAD family member 3)
- SOD2 (superoxide dismutase 2)
- SORL1 (sortilin related receptor 1)
- PABPC1 (poly(A) binding protein cytoplasmic 1)
- TRIO (trio Rho guanine nucleotide exchange factor)
- SESTD1 (SEC14 and spectrin domain containing 1)
- RPL3 (ribosomal protein L3)
- RPL13A (ribosomal protein L13a)
- MAN1A1 (mannosidase alpha class 1A member 1)
- RACK1 (receptor for activated C kinase 1)
- TNS1 (tensin 1)
- PTP4A1 (protein tyrosine phosphatase 4A1)
- CTNNA1 (catenin alpha 1)
- RELL1 (RELT like 1)
- EEF1A1 (eukaryotic translation elongation factor 1 alpha 1)
- MSI2 (musashi RNA binding protein 2)
- CEMIP2 (cell migration inducing hyaluronidase 2)
- RB1CC1 (RB1 inducible coiled-coil 1)
- MYH9 (myosin heavy chain 9)
- DOCK4 (dedicator of cytokinesis 4)
- PARD3 (par-3 family cell polarity regulator)
- PRRC2C (proline rich coiled-coil 2C)
- ABAT (4-aminobutyrate aminotransferase)
- ROBO1 (roundabout guidance receptor 1)
- SCD (stearoyl-CoA desaturase)
- RPL37 (ribosomal protein L37)
- RNF213 (ring finger protein 213)
- PCBP2 (poly(rC) binding protein 2)
- RALGAPA2 (Ral GTPase activating protein catalytic subunit alpha 2)
- MDM2 (MDM2 proto-oncogene)
- RPS8 (ribosomal protein S8)
- FAT1 (FAT atypical cadherin 1)
- HNRNPH1 (heterogeneous nuclear ribonucleoprotein H1)
- TBC1D22A (TBC1 domain family member 22A)
- ACSL5 (acyl-CoA synthetase long chain family member 5)
- HSPA8 (heat shock protein family A (Hsp70) member 8)
- RPL5 (ribosomal protein L5)
- WDR45B (WD repeat domain 45B)
- RPL37A (ribosomal protein L37a)
- AHSG (alpha 2-HS glycoprotein)
- TNFAIP3 (TNF alpha induced protein 3)
- CMIP (c-Maf inducing protein)
- DDIT4 (DNA damage inducible transcript 4)
- RPL34 (ribosomal protein L34)
- ABTB3 (ankyrin repeat and BTB domain containing 3)
- NIPBL (NIPBL cohesin loading factor)
- ANO6 (anoctamin 6)
- PDE8A (phosphodiesterase 8A)
- RPL10A (ribosomal protein L10a)
- ABCA1 (ATP binding cassette subfamily A member 1)
- RPS27A (ribosomal protein S27a)
- RPS29 (ribosomal protein S29)
- NAP1L1 (nucleosome assembly protein 1 like 1)
- NCKAP1 (NCK associated protein 1)
- PLOD2 (procollagen-lysine,2-oxoglutarate 5-dioxygenase 2)
- DHRS2 (dehydrogenase/reductase 2)

Decreased expression (100):
- IGF2 (insulin like growth factor 2)
- SERPINA1 (serpin family A member 1)
- GAPDH (glyceraldehyde-3-phosphate dehydrogenase)
- VCL (vinculin)
- AKAP12 (A-kinase anchoring protein 12)
- ITGAV (integrin subunit alpha V)
- GPC6 (glypican 6)
- ASCC3 (activating signal cointegrator 1 complex subunit 3)
- STK17A (serine/threonine kinase 17a)
- TIMP1 (TIMP metallopeptidase inhibitor 1)
- ASPH (aspartate beta-hydroxylase)
- TMEM123 (transmembrane protein 123)
- CP (ceruloplasmin)
- SLC20A2 (solute carrier family 20 member 2)
- ANXA3 (annexin A3)
- PSME4 (proteasome activator subunit 4)
- PDLIM5 (PDZ and LIM domain 5)
- SMG1 (SMG1 nonsense mediated mRNA decay associated PI3K related kinase)
- ARIH1 (ariadne RBR E3 ubiquitin protein ligase 1)
- YWHAB (tyrosine 3-monooxygenase/tryptophan 5-monooxygenase activation protein beta)
- PEAK1 (pseudopodium enriched atypical kinase 1)
- STAT1 (signal transducer and activator of transcription 1)
- EGR1 (early growth response 1)
- CRIM1 (cysteine rich transmembrane BMP regulator 1)
- PTCHD4 (patched domain containing 4)
- LMCD1 (LIM and cysteine rich domains 1)
- ATF6 (activating transcription factor 6)
- PTGES3 (prostaglandin E synthase 3)
- PCNX4 (pecanex 4)
- SMURF2 (SMAD specific E3 ubiquitin protein ligase 2)
- NABP1 (nucleic acid binding protein 1)
- TMSB10 (thymosin beta 10)
- CAMK2N1 (calcium/calmodulin dependent protein kinase II inhibitor 1)
- WWC2 (WW and C2 domain containing 2)
- PALLD (palladin, cytoskeletal associated protein)
- RAB10 (RAB10, member RAS oncogene family)
- NEK7 (NIMA related kinase 7)
- APOA2 (apolipoprotein A2)
- THBS1 (thrombospondin 1)
- BPTF (bromodomain PHD finger transcription factor)
- ADIPOR2 (adiponectin receptor 2)
- INTS6 (integrator complex subunit 6)
- PLCB1 (phospholipase C beta 1)
- PPP1CC (protein phosphatase 1 catalytic subunit gamma)
- SERTAD2 (SERTA domain containing 2)
- PTMA (prothymosin alpha)
- EGLN3 (egl-9 family hypoxia inducible factor 3)
- BCL2L1 (BCL2 like 1)
- KALRN (kalirin RhoGEF kinase)
- SHOC2 (SHOC2 leucine rich repeat scaffold protein)
- INSR (insulin receptor)
- PERP (p53 apoptosis effector related to PMP22)
- GAREM1 (GRB2 associated regulator of MAPK1 subtype 1)
- ASXL1 (ASXL transcriptional regulator 1)
- MAP4 (microtubule associated protein 4)
- MAP2K4 (mitogen-activated protein kinase kinase 4)
- DCBLD2 (discoidin, CUB and LCCL domain containing 2)
- MTHFD1L (methylenetetrahydrofolate dehydrogenase (NADP+ dependent) 1 like)
- NUCKS1 (nuclear casein kinase and cyclin dependent kinase substrate 1)
- CSTB (cystatin B)
- SPATS2L (spermatogenesis associated serine rich 2 like)
- IBTK (inhibitor of Bruton tyrosine kinase)
- MYO1E (myosin IE)
- ZFYVE16 (zinc finger FYVE-type containing 16)
- PPP1CB (protein phosphatase 1 catalytic subunit beta)
- RASAL2 (RAS protein activator like 2)
- UBXN4 (UBX domain protein 4)
- MARCKS (myristoylated alanine rich protein kinase C substrate)
- ABHD3 (abhydrolase domain containing 3, phospholipase)
- RAB2A (RAB2A, member RAS oncogene family)
- RSBN1L (round spermatid basic protein 1 like)
- MYO6 (myosin VI)
- EIF4G3 (eukaryotic translation initiation factor 4 gamma 3)
- BCAR3 (BCAR3 adaptor protein, NSP family member)
- DAAM1 (dishevelled associated activator of morphogenesis 1)
- SOS1 (SOS Ras/Rac guanine nucleotide exchange factor 1)
- LRCH3 (leucine rich repeats and calponin homology domain containing 3)
- CD109 (CD109 molecule)
- NR3C1 (nuclear receptor subfamily 3 group C member 1)
- HNMT (histamine N-methyltransferase)
- VIM (vimentin)
- AFF1 (ALF transcription elongation factor 1)
- ZFP36L1 (ZFP36 like 1 zinc finger CCCH-type)
- VPS13B (vacuolar protein sorting 13 homolog B)
- SKAP2 (src kinase associated phosphoprotein 2)
- YARS1 (tyrosyl-tRNA synthetase 1)
- AGO3 (argonaute RISC catalytic component 3)
- STRN3 (striatin 3)
- RAB14 (RAB14, member RAS oncogene family)
- TMEM87A (transmembrane protein 87A)
- KDM2A (lysine demethylase 2A)
- PHLDB2 (pleckstrin homology like domain family B member 2)
- VCAN (versican)
- MYSM1 (Myb like, SWIRM and MPN domains 1)
- PPP3CB (protein phosphatase 3 catalytic subunit beta)
- OXR1 (oxidation resistance 1)
- RHOBTB3 (Rho related BTB domain containing 3)
- MBD5 (methyl-CpG binding domain protein 5)
- ACTR3 (actin related protein 3)
- ETNK1 (ethanolamine kinase 1)

Set: Phenytoin (sodium)_HepG2/C3A
Phenytoin (sodium) perturbation in HepG2/C3A cell line (Tahoe Therapeutics)
